Set: Cardiac Organoid Myocardial Infarction GSE113871 1
Species: Homo sapiens
Database: Enrichr library RNAseq Automatic GEO Signatures Human
Study: GSE113871
Set type: genes differentially expressed between conditions of a GEO RNA-seq study

Up-regulated or higher (250):
ABI3BP, AC007325.4, ACTB, ACTG1, ADAM12, ADAMTS2, ADAMTSL1, ADGRA2, AGAP2, ALCAM, ALK, ANGPTL4, ANPEP, ANXA1, ANXA2, APBA2, APBB1IP, APLP1, AQP1, ARHGAP45, ARL4C, ARMH4, ARPC5, ARSI, ATP10A,
ATP2B1, AXL, B4GALNT1, BASP1, BCAT1, BNC2, BNIP3L, C2CD2, C5orf46, CA12, CA9, CACNA2D3, CALB2, CCDC184, CCDC80, CCL21, CCN4, CD109, CD24, CD248, CD276, CD44, CD99, CEMIP, CHRNA3,
CLDN14, CLEC11A, CLU, CNTN1, COL1A1, COL5A1, COL5A2, COL8A1, COLGALT1, CRABP2, CREG1, CRMP1, CTHRC1, CTSD, CTSK, DSEL, DUXAP9, EDEM1, EDIL3, EHD2, EMP3, ENO1, ENPEP, EXT2, FAM180A,
FAP, FBN1, FBXL16, FIBCD1, FILIP1L, FKBP9, FLNA, FOSL1, FOXD1, FRMD6, FSCN1, FSTL3, FUCA2, GALNS, GALNT10, GALNT12, GBA1, GJA1, GOLM1, GPNMB, GPR176, GUCA1A, HAS2, HLA-G, HMOX1,
HSD3B7, IGFBP5, IGFBP6, IKBIP, IMPDH1, INHA, INHBA, INSIG1, IQGAP1, IRAK1, ISLR, ITGA4, ITGA5, ITGB3, ITGB5, ITGBL1, KCTD12, KIAA1549L, KIF5A, KIF5C, KLF6, KRT19, LGALS3, LOX, LOXL1,
LOXL2, LOXL3, LRP1, LRP2, LRRC15, LRRC32, MAP2, MARCKS, MARVELD1, METRNL, MFAP5, MGAT1, MLPH, MME, MMP1, MMP14, MMP16, MMP2, MSANTD3, MTHFD1L, MXRA5, MXRA8, MYH9, MYO10, MYO1D,
MYOF, NAGLU, NCS1, NDRG1, NEFL, NEFM, NMB, NPPB, NRN1, NSG1, NTM, NTN1, NTRK2, OLFML3, OSMR, P3H3, P4HA1, P4HA2, P4HB, PAMR1, PAPSS2, PCOLCE2, PCSK9, PDGFC, PDLIM7,
PDYN, PDZD4, PLAU, PLAUR, PLOD1, PLOD2, PLPP4, PLS3, PNMA2, PRDX4, PRR5L, PRRX1, PTCHD1, PTGES, PTPRN, PXDN, PYGL, RARRES2, RBM3, RCN3, RFLNB, RGS2, RHOB, RP11-295K3.1, RRBP1,
RUNX1, S100A10, S100A4, SCARF2, SCG2, SCN4B, SDC1, SEPTIN11, SERPINI1, SFRP2, SGCD, SH3BGRL3, SH3PXD2B, SLC15A4, SLC16A3, SLC38A5, SLC75A1, SLN, SPOCK1, SPON2, SSC5D, STC2, SUMF1, SV2C, TCTA,
TENM2, TENM3, TENM4, TGFBI, TGFBR1, THBS2, TIMP3, TIPE3, TMEM119, TMEM200B, TMEM45A, TNFRSF10D, TPBGL, TREM1, TRH, TSKU, TUBA1A, UAP1L1, UCHL1, UNC13A, VAT1, VIM, VKORC1, XYLT1, ZNF469

Down-regulated or lower (250):
C1orf105, NMNAT2, SYT12, KLHL41, MDH2, EREG, SEC14L5, CRY2, FGF12, NPY6RP, COX6A2, KLHL38, KRT81, EPHA7, ICA1, ARRDC4, SYT7, VWA5A, RASL10B, LINGO1, SRL, FABP3, CYP1B1, SPN, ATF7IP,
MYBPC3, RYR3, ATP5MC1, PPP1R1B, CCDC3, SULT1A1, CBX7, ACAD10, ICAM4, BIVM, ACACB, PGAM2, LIMS4, SDHA, SESN3, DESI1, XIRP2, CCDC28B, PPP1R12B, TM6SF1, TMEM40, MYH6, PTCD3, TXNIP, CCNB1IP1,
ISYNA1, HSPB8, LMOD3, CASQ2, SHD, UQCRC2, SLC30A3, COQ8A, PADI2, DGLUCY, CACNA1G, NDUFV1, MYBPH, AIFM1, MYOM3, ABAT, MTRNR2L4, MAPKAPK3, MTCO1P12, LRRC20, PDE4DIP, NATD1, FN3K, PPP1R1A, SLC2A4,
OGDHL, PSMB8, BTG2, ANGEL1, GCAT, C4B, HHATL, TLE2, CX3CL1, YBX2, HAND2, STYXL2, SCN1B, PTTG1, HR, RAP1GAP2, ALPL, NMRK2, TRIM69, C4A, IDH3A, CKAP2, FYCO1, GSTK1, NDRG4,
RHOF, SLC25A5, RP11-345J4.3, CAVIN2, KIAA0040, PIK3R3, TP53INP1, MT-CO3, DES, ADCYAP1R1, RFX5, EPN3, COL22A1, ARHGAP26, CKMT2, CLIC5, LONRF2, EGR1, RAVER2, IMMT, SDHD, CABLES2, CXCL8, MT-CYB, IVD,
CAVIN4, TPCN1, UBA7, MT-ATP8, HPR, SMAD3, ATP5F1A, SORL1, AVIL, EIF4A2, FNDC5, GCOM1, SEMA6C, TRIM63, FOXRED1, ALAS1, SH3BGR, COQ10A, MTATP6P1, MTRNR2L10, NUP210, UBE2T, PLEKHA4, MT-CO1, VSNL1,
ADORA1, MYPN, SMCO1, CCDC141, INPP5J, NEURL1B, SELENBP1, CH17-472G23.4, MYH7B, THBS4, LIPE, PACSIN1, PPP1R1C, LRRC39, DECR1, APOBEC2, NDUFA3, PSME1, RASSF4, NDUFS2, FAXDC2, AK1, CEL, PKIG, HUNK,
MTUS1, POM121L9P, C1orf115, PGBD5, NDRG2, C4B_2, NLK, SULT1A2, FBXO32, CKB, EXTL1, CAPN3, ECSIT, NNT, WDR62, RASSF5, TNNI3K, TMEM229B, SLCO5A1, CAMK2A, APOE, ACTN2, GALNT16, YARS1, COL11A2,
ACSS1, MTARC2, CDH3, SPTB, MT-ND1, CIPC, NRAP, GATM, DLG3, HOPX, KYAT1, GPRIN3, SCARA5, SPTLC3, GOT1, MTCO2P22, MAOB, AURKA, CPNE5, PDHA1, EMID1, KALRN, SLC26A9, OXA1L, ZNF385B,
ATP2A2, DGKK, ABCC5, ACSF2, PSMB9, TMEM38A, SLC5A1, PARM1, MYL4, PLCB1, RCAN2, EEF1A2, FGF7, OSBP2, ADRB1, HSD11B1, ATAD2, MT-ATP6, MYOM2, NHSL3, ETFDH, ATPAF1, MDH1, LMOD2, LRATD2
